Organism: Homo sapiens
Source: Harmonizome dataset CM4AI KOLF21J CRISPRi Gene Perturbation Atlas
Set type: gene perturbation
Association: gene-gene perturbation associations by differential expression of gene A following perturbation of gene B
Measurement: gene expression by RNA-seq

Increased expression (211):
PRB3, ZNF662, TCHH, PEAR1, SIRPB1, AMTN, TMEM191B, WT1, MTTP, IL22RA1, SLC26A4, SLC6A1, SOX21, PTTG2, OR2A2, SMPDL3A, FAM3D, SYCP1, CFHR5, NR1H4, PTH2, TUBB8, FABP2, KCNE4, CD69,
RLN3, NEUROG3, LONRF2, S100A2, C1GALT1C1L, BRICD5, C2orf80, DEFB124, SNPH, ASPA, MFAP5, MYCT1, HCRTR2, OTUD6A, PTGFR, ADAMTSL5, F7, CRYGN, COXFA4L2, TEX55, TAFA1, ERFE, SPATA46, RTL5, GK3,
FAM240B, PWWP3B, TENT5D, UBE2L5, IHO1, FAM90A20, SPMIP11, WASL-DT, ANKRD42-DT, CIMIP3, H4C15, RHEX, SMIM31, GBP3, RAG1, AVPR1B, ARMS2, SPDYC, LECT2, MYH15, IL6, SIM2, TMEM236, TUBA3D, PRR4,
SAA4, ALG10B, TCERG1L, RSPH4A, TMPRSS7, RASD1, CSAG3, DYNAP, ACE2, PLEK2, MAP1LC3C, CHD5, GALNTL5, PLEKHN1, EVPLL, NIPAL4, TPSB2, KLF4, CYP1A1, GET4, CXCR2, CLRN2, BTNL3, PIH1D2, C2orf66,
S100A14, ZNF541, LCT, APOF, G0S2, PCDHA11, COXFA4L3, HK3, GOLGA8R, STRC, SLC17A3, SMPD1, CLEC18B, GAS2L2, NMBR, CFAP126, CDH22, FLRT3, SLC38A3, TPTE2, PDCD1LG2, HTR1B, ITGB7, BEAN1, PTPN20,
GNG8, PTGDR, ST18, KIF19, KIF12, PIK3C2G, MLC1, APOL6, CD27, AOC1, ANKRD2, TMEM45B, PADI1, DDX4, CD101, RXRG, MEIG1, OR51A4, ALOX15B, GALNT5, SPDYE21, SLC5A10, SOS2, MAMSTR, RPL38,
N4BP1, MAX, CACNA2D4, CEBPG, ATG4A, BTAF1, DNAJC5, H3-3A, LAMTOR4, COX14, TVP23A, FAHD2A, COQ3, ZBED4, SOX15, PRP4K, BTBD8, NUDT18, SNAPC2, MUC1, LSMEM1, ETFBKMT, CCDC158, CD96, SCUBE1,
FLNC, TSHZ1, ABCC8, RAB39B, SFXN3, VPS13B, RPS6KA3, BMP7, APMAP, RPL7L1, REC114, MCM7, MYNN, MTHFD1L, MYO1D, C19orf25, MSL3, RHPN1, FAM91A1, PUDP, BRK1, AGL, BCKDK, NEMP2, NHSL1,
DCLRE1A, CPNE5, SUPT4H1, UCHL3, RFC1, ODC1, RCOR3, AP1AR, ADAR, AS3MT, TXLNA

Decreased expression (108):
SOAT1, C3orf18, CSMD3, KIRREL2, MPZL2, MMP11, CACNA1F, ELN, ADPRH, CLIP4, ECE2, DUSP26, PNPLA1, C4orf50, IZUMO4, C3orf49, ROM1, ADAT3, PLK5, RFPL2, FGF7, GPR78, ASB18, ANGPTL4, FER1L6,
NKX3-1, CHRNB4, GPR34, C1QTNF12, TEKTIP1, CCNI2, ESPNL, RSPH10B, MARCHF9, ABTB1, IGSF22, TMEM204, EDN1, PCDHGB2, TSLP, TMEM255A, SMPD3, TIGD4, INCA1, PCCB, WLS, FCGBP, EBF4, SPN, SHLD3,
DUSP2, ELOVL2, SKAP1, PTAR1, JMJD6, CCDC77, TJAP1, WDR86, FANCB, FOXP1, LAMB2, ACBD6, SBNO2, TXNDC11, PCDHA4, CNTNAP1, PROSER3, AKNA, LIN7B, NCALD, MT1E, CHAC2, GALNT17, QRICH2, MKX,
KCNH7, COL21A1, WNK1, THRB, LCLAT1, THBS2, PLD5, ZNF778, RBM12, NUB1, MTNAP1, SERPINI2, TNMD, CENATAC, ST6GALNAC3, PLCG2, HIRIP3, WWTR1, CBFA2T3, JOSD2, DEAF1, SOX30, MARCHF6, CAV1, FHIT,
LINGO2, C21orf91, CEP170, TRIM61, PLEKHA7, PNRC2, CHST7, LYAR

Gene list: PROP1
PROP paired-like homeobox 1. This gene encodes a paired-like homeodomain transcription factor in the developing pituitary gland. Expression occurs prior to and is required for expression of pou domain transcription factor 1, which is responsible for pituitary development and hormone expression. Mutations in this gene have been associated with combined pituitary hormone deficiency-2 as well as deficiencies in luteinizing hormone, follicle-stimulating hormone, growth hormone, prolactin, and thyroid-stimulating hormone. [provided by RefSeq, Sep 2011] (NCBI Entrez Gene Database, 5626)
